# AD-33-YW85_10uM

Organism: Homo sapiens
Source: Harmonizome dataset NIBR DRUG-seq U2OS MoA Box Gene Expression Profiles
Set type: drug perturbation
Association: gene-drug perturbation associations by differential expression of gene following drug perturbation
Measurement: gene expression by RNA-seq

Dose=10uM, (3-Aminopropyl)(n-butyl)phosphinic acid (Novartis, 130021)

Increased expression (10):
PDIA4, RPS16, FKBP1A, SERP1, ZNF90, NT5DC2, RPS15, RPL37A, WDSUB1, NDUFA11

Decreased expression (8):
TM9SF4, ANO10, HNRNPAB, CLTC, ABI3, CERS4, SOWAHC, MGAT5

Link: https://pubchem.ncbi.nlm.nih.gov/compound/130021
